CPC006 PL21 6H-mw-a1-12-10.0
Homo sapiens, Enrichr library LINCS L1000 Chem Pert

Set type: genes differentially expressed after treatment with a drug or compound
Resource: https://clue.io/

Up-regulated or higher (150):
DKK3 NR2F6 FN1 KLF9 HOXA1 NCK1 CCZ1 CACNG4 CD24 CCKAR MARS1 ACTG1 INHBE CARMIL1 DLEC1 NRG1 SFI1 TSPAN3 C1QA ANKRD12 DTNA COPZ2 AKAP13 ARID5B C1QB
CAPRIN1 DUSP5 CDHR1 COPZ1 EP300 CACNG5 HAVCR1 POLG2 HOMER2 PPP2R5C NTRK2 ERLIN1 EPS8 DOCK6 TNK2 PTK2B HNRNPH3 KIF18B CD44 DNAH3 BAZ2A DTL AGO2 EDEM3 ADCYAP1
CFH NCAPD2 POLD4 DDX28 COX7B CD164 DNAH6 AK2 ESD TCP11L1 RTCB DSG2 REEP5 JPT2 ZNF407 BRD3OS PHGDH APOBEC3G ZXDB LILRB3 CD8B DDX31 BAHCC1 SLC30A3 UBE2C
NSUN6 PTPRJ PMP22 CFHR4 AP2S1 ITGB3 AURKA ANKRA2 CMKLR1 ZNF586 ITM2B IL16 COX7A2 CD81 EPHA3 APOE ACAA2 NFATC3 PNLIPRP2 SULT1E1 IFNGR1 SYTL2 ODAD2 KXD1 ADRA1A
ZXDC ADARB1 PPP2R5D HSP90B1 DHFR PRKX LAMP2 KRT4 AASS FOXC2 CREB1 TRPM3 IGHM PMPCA ESR1 MPP3 ZWINT BRCC3 NRCAM ACAD8 CRBN HSPG2 USP22 SLC19A4P FAH
TBC1D1 ATP6V0A1 CD93 SPAG7 HSPH1 CASP1 SMC1A ADAP1 DICER1 ATF1 DUT UTP14A CORO1A RARB HNF4G NPBWR2 DPM2 WSB1 ZWILCH KIF1B COIL AGL OSM ST3GAL6 XPNPEP2

Down-regulated or lower (75):
FAM222B SMNDC1 CELF2 GATA2 ZNF821 CARHSP1 RAB27A ACOT7 HAND2 CRYZL1 ELF4 DLK2 GALR3 DOCK9 EFCAB14 HTR3A CYP1A1 TMEM255A CTAG2 FN1 ASGR2 CACNG2 CCR10 PPP1R17 CDK1
ARL6IP4 FKBP4 HCG4B ANK3 ADRB1 PLPP1 PLAAT2 GABRA4 RNPS1 PAFAH1B3 ELP6 ADO KXD1 EFNA4 RPL39L CRK C2 NRAS DTYMK HLA-DPA1 SMARCC1 GPX1 CNOT4 PLS1 CAPG
ARID5A NR5A2 PTK2 ICAM3 FLJ11292 GABRE ABCA6 DLG1 BBS7 GAP43 FGA HSPA1A CNTNAP1 RRP12 ATXN7L1 ARF1 ETV6 MRPL19 GUK1 ARNT GRB14 CHST15 SCARB1 EPHA3 SKIC2
